Organism: Homo sapiens
Source: Harmonizome dataset Carcinogenome Chemical Perturbation Carcinogenicity Signatures
Set type: small molecule perturbation
Association: gene-small molecule perturbation associations by differential expression of gene following small molecule perturbation
Measurement: gene expression by L1000 assay

Increased expression (22):
EAPP, KLHL21, VGLL4, EVL, WIF1, GRB10, TBX2, CLNS1A, RALA, GNA15, ADRB2, SPTSSA, SYNGAP1, DDX10, PSMA6, PKN1, SRP54, FLVCR2, FKBP3, DENND2D, ALG8, TXNL4B

Decreased expression (33):
- MSMO1 (methylsterol monooxygenase 1)
- HMGCS1 (3-hydroxy-3-methylglutaryl-CoA synthase 1)
- GDF15 (growth differentiation factor 15)
- SCYL3 (SCY1 like pseudokinase 3)
- ZSCAN26 (zinc finger and SCAN domain containing 26)
- TMEM267 (transmembrane protein 267)
- ZNF287 (zinc finger protein 287)
- PUM3 (pumilio RNA binding family member 3)
- IL9 (interleukin 9)
- PRKX (protein kinase cAMP-dependent X-linked catalytic subunit)
- CNN3 (calponin 3)
- AFAP1 (actin filament associated protein 1)
- MTERF4 (mitochondrial transcription termination factor 4)
- FARP2 (FERM, ARH/RhoGEF and pleckstrin domain protein 2)
- SNAP91 (synaptosome associated protein 91)
- ZNF280A (zinc finger protein 280A)
- ACSBG1 (acyl-CoA synthetase bubblegum family member 1)
- VPS28 (VPS28 subunit of ESCRT-I)
- MSANTD3-TMEFF1 (MSANTD3-TMEFF1 readthrough)
- SNCAIP (synuclein alpha interacting protein)
- IL3 (interleukin 3)
- CRB1 (crumbs cell polarity complex component 1)
- TTYH1 (tweety family member 1)
- FGF7 (fibroblast growth factor 7)
- GYG2 (glycogenin 2)
- CHRNA3 (cholinergic receptor nicotinic alpha 3 subunit)
- INSM1 (INSM transcriptional repressor 1)
- IL2 (interleukin 2)
- ENDOU (endonuclease, poly(U) specific)
- NUP155 (nucleoporin 155)
- GSTCD (glutathione S-transferase C-terminal domain containing)
- MBOAT2 (membrane bound glycerophospholipid O-acyltransferase 2)
- MAP4K4 (mitogen-activated protein kinase kinase kinase kinase 4)

Set: CRCGN015_MCF10A.WT.HP_24H:J18
n-(1-naphthyl)ethylenediamine.2hcl 11.22 um perturbation at 24 h in MCF10A.WT.HP (Carcinogenome)
